Organism: Homo sapiens
Source: Harmonizome dataset LINCS L1000 CMAP Chemical Perturbation Consensus Signatures
Set type: small molecule perturbation
Association: gene-small molecule associations by differential expression of gene following small molecule perturbation
Measurement: gene expression by L1000 assay

Increased expression (247):
CTTN, PSMG1, BCAT1, AZIN1, SLC39A9, CHM, HTR1E, HDGFL3, RNF19A, ETS2, EXOC5, ECHDC1, SYNJ2, ZZZ3, PAWR, ANKRD1, KPNA4, ERO1A, GLTP, TARS1, HACD3, SNAPC3, SNX24, RPRD1A, UBASH3A,
NR6A1, ATG16L1, TRAM1, E2F5, RTRAF, MAP3K2, CTNNAL1, AP1S1, NTM, PTBP3, TMOD3, COL8A1, BMAL2, SMG1, RIOX2, CAMSAP1, CNIH1, EPB41L4B, SLC6A6, ABCA11P, KCNJ8, TUBGCP4, SS18, ACP1, GNA13,
KPNA5, AGPS, SMAD4, CBL, MYO1B, RDX, NMD3, GFPT1, SPIN1, PREPL, PSMA3, ACTR2, POLR1F, PTPN3, RPS6KA3, RC3H2, PARVA, SMAD5, INKA2, IDH3A, CRCP, DMAC2L, EEA1, EBAG9, TSPAN6,
TAS2R4, FEV, EHD4, ADAM17, ASH1L, RPE, ELOC, SLC35E1, PDP1, DOCK5, REPS1, MARCHF7, MAP4K5, CANX, RPL32, ABI2, PMS2P3, CHST7, REEP5, SFPQ, B3GALNT1, CRYZ, MLLT10, UBE2V2, HIF1A,
FOXN3, PRMT3, BDH1, EXD2, SYNCRIP, NOS1AP, RAB14, ZNF37BP, CAPN7, EIF2S3, CLDN1, CMAHP, NIPBL, MRPL33, ZNF443, LZTS3, ITCH, ADGRF1, BPNT2, BICD1, CNOT7, EIF3J, ASAP1, HIPK3, NEAT1,
HPRT1, OSMR, SDC2, SSR1, STRN, EIF3M, RNASEH1, CSNK1A1, STT3A, RPAP2, ZMYND11, NUDT21, STAT1, NR1D2, RBM12B, CORO1C, ZNF208, RAB5A, UBE2E1, TNFSF15, ATP6V1C1, AGPAT5, DEPTOR, BID, SLC18A1,
SHC3, GLRX3, HK2, POLG, ZNF493, OXTR, DLAT, ZNF430, SNAPC1, FBXO22, CCDC6, LNPEP, PTCD2, IKZF5, SLC35F2, B3GNT2, UBR5, RUFY3, IPO5, GLUD2, KTN1, POLR2K, RAB1A, ADPRM, PALS1,
UBA6, LMAN1, ZNF277, PPARA, TFB1M, RRAS2, SRSF1, PDK4, MAPK1IP1L, CAB39L, SCAMP1, DGKI, HSD3B2, LYPLA1, RNF138, TSR1, CYP11B2, MAP1LC3C, RFX7, SLC25A32, CAMKMT, PPP4R3A, YAP1, EHF, ZC2HC1A,
TBX4, VDAC1, HSPA9, PUM2, ZNF43, LYRM2, ITGB1BP1, RBM47, ESR2, ZNF696, NUBPL, PRNP, ZNF286A, PRMT2IP, CHD1, CREB1, STK17B, SLC19A4P, UBXN2B, FOSL2, PPP3CA, KPNB1, FERMT1, PLIN3, CSNK1G3,
GPR75, RMDN1, CD47, HS3ST3A1, EDIL3, IREB2, MFAP5, KHDRBS3, STX17, DARS1, CEACAM5, PRKCH, MAPKAP1, PAICS, AIMP2, RSL24D1, HKDC1, JRKL, TLR7, PHF20L1, HEG1, ITGB3

Decreased expression (201):
UBE2L6, HBZ, CCHCR1, FXYD1, RASIP1, MAP3K7, GNAL, CADM3, AGPAT1, DVL2, TREH, HBBP1, PODXL2, E4F1, NPRL3, KLHDC10, TMT1A, SECTM1, RAMP2, UBE2L3, ZAP70, GYPE, S100A8, IRF2, RHOT2,
ECH1, DPM3, CLASP1, ATP5IF1, LTBP4, ERCC5, COL13A1, ECI1, SRGAP3, PBX1, GSTK1, RAB26, FANCG, SNRPA, SMPDL3B, TAFAZZIN, EZH1, TROAP, PLA2G2E, SPSB3, ADGRL1, WDR70, B3GALT4, PRAME, SOSTDC1,
GATA1, WRAP53, C1R, TOMM70, BSCL2, TMEM39B, NUCB1, MMP1, TMEM35A, CLTCL1, FKBPL, CDC25C, H2BC21, TUBB1, SYNGR4, DGCR8, CRABP2, COL9A2, NDN, TAF5, FAM3A, PPIL2, MOGS, GMPR, ABHD17A,
H1-2, CIB2, HAGH, COL6A2, DDX23, ZNF205-AS1, TNFRSF25, CLEC3B, LMF2, IL11RA, NCAPH, ESPL1, ARHGAP25, NYNRIN, PKMYT1, NFE2, YIPF3, ACO2, BTG4, BAZ1B, SLC35A1, IFT27, PALM, GBA1LP, CBR4,
EN2, AGT, PRR5, LUC7L, TRANK1, DPY19L1P1, KIF22, USP48, ITGAL, RSPH14, SNX6, TBX21, SPAG5, HOXA2, SDC3, BRS3, GLCE, RCVRN, DNAJC8, TMEM222, SCAMP3, REX1BD, GCKR, ACTR1A, CD2BP2,
KLHL22, ADD1, MC3R, CDH7, H1-5, PCDHA3, TNNI3, IFI35, ROGDI, ZNF467, CTSL, CPNE7, CDK5, GLYAT, RAP1GAP, CDC45, CNP, FASTK, MYL6, TRMT2A, DHX29, RXRB, SAMM50, LARP4, ATP1A2,
SAGE1, RGS11, ADM2, DCTN3, CRABP1, ECE2, SLC25A11, B3GAT3, F10, GAS6, ACTG2, H1-10, MAST1, CPNE6, SLC22A17, SLC6A8, SELENBP1, PGAP3, AKR7A3, LMAN2, MCRS1, ABCD1, BMERB1, NEUROD2, COPZ1,
GALR2, TCN2, GRM4, ZBTB17, SLC4A3, TAPBPL, DCAF8, CNOT1, GSDMB, IGFBP6, NKG7, TMEM74B, XCL1, FOXN3-AS2, RAB6B, H2AC8, SNTA1, MYO1F, SPAM1, PSRC1, ABCA7, TOR3A, CHST10, TCIRG1, PITPNM3,
CTSF

Set: BRD-K48408404
